# CPC013 VCAP 24H-BRD-K87909389-10.0

Organism: Homo sapiens
Source: Enrichr library LINCS L1000 Chem Pert
Set type: genes differentially expressed after treatment with a drug or compound
Resource: https://clue.io/

Up-regulated or higher (95):
- ABL1 (ABL proto-oncogene 1, non-receptor tyrosine kinase)
- ADAM17 (ADAM metallopeptidase domain 17)
- ADAMTS8 (ADAM metallopeptidase with thrombospondin type 1 motif 8)
- ADO (2-aminoethanethiol dioxygenase)
- ADRA1A (adrenoceptor alpha 1A)
- ADRA2A (adrenoceptor alpha 2A)
- AGER (advanced glycosylation end-product specific receptor)
- AK2 (adenylate kinase 2)
- AKAP9 (A-kinase anchoring protein 9)
- ALMS1 (ALMS1 centrosome and basal body associated protein)
- ANKRA2 (ankyrin repeat family A member 2)
- ANKRD12 (ankyrin repeat domain 12)
- ARHGAP28 (Rho GTPase activating protein 28)
- ARHGAP33 (Rho GTPase activating protein 33)
- ARID4B (AT-rich interaction domain 4B)
- ARMH3 (armadillo like helical domain containing 3)
- ASB4 (ankyrin repeat and SOCS box containing 4)
- ATP6V0E1 (ATPase H+ transporting V0 subunit e1)
- BAHCC1 (BAH domain and coiled-coil containing 1)
- BGN (biglycan)
- BRF2 (BRF2 general transcription factor IIIB subunit)
- BUB3 (BUB3 mitotic checkpoint protein)
- C11orf58 (chromosome 11 open reading frame 58)
- CALCA (calcitonin related polypeptide alpha)
- CAPN10 (calpain 10)
- CAPZA2 (capping actin protein of muscle Z-line subunit alpha 2)
- CASKIN2 (CASK interacting protein 2)
- CD81 (CD81 molecule)
- CDK5RAP3 (CDK5 regulatory subunit associated protein 3)
- CHRNB2 (cholinergic receptor nicotinic beta 2 subunit)
- CLCNKB (chloride voltage-gated channel Kb)
- CLN3 (CLN3 lysosomal/endosomal transmembrane protein, battenin)
- CLN5 (CLN5 lysosomal BMP synthase)
- DCAF8 (DDB1 and CUL4 associated factor 8)
- DGCR6L (DiGeorge syndrome critical region gene 6 like)
- DPYSL4 (dihydropyrimidinase like 4)
- DUSP7 (dual specificity phosphatase 7)
- EMC8 (ER membrane protein complex subunit 8)
- EP300 (EP300 lysine acetyltransferase)
- EPS15 (epidermal growth factor receptor pathway substrate 15)
- ESR1 (estrogen receptor 1)
- FAM149B1 (family with sequence similarity 149 member B1)
- FKBP1A (FKBP prolyl isomerase 1A)
- FLNA (filamin A)
- FLT1 (fms related receptor tyrosine kinase 1)
- GDF10 (growth differentiation factor 10)
- GFUS (GDP-L-fucose synthase)
- GLO1 (glyoxalase I)
- GNA11 (G protein subunit alpha 11)
- GNL3L (G protein nucleolar 3 like)
- GOLPH3 (golgi phosphoprotein 3)
- GPD2 (glycerol-3-phosphate dehydrogenase 2)
- GREM1 (gremlin 1, DAN family BMP antagonist)
- HNRNPH2 (heterogeneous nuclear ribonucleoprotein H2)
- HSPA1A (heat shock protein family A (Hsp70) member 1A)
- ICAM2 (intercellular adhesion molecule 2)
- IL16 (interleukin 16)
- IPO9 (importin 9)
- IREB2 (iron responsive element binding protein 2)
- IRF1 (interferon regulatory factor 1)
- ITGBL1 (integrin subunit beta like 1)
- KBTBD2 (kelch repeat and BTB domain containing 2)
- KCNJ12 (potassium inwardly rectifying channel subfamily J member 12)
- KIRREL1 (kirre like nephrin family adhesion molecule 1)
- KLHL22 (kelch like family member 22)
- LRRC15 (leucine rich repeat containing 15)
- LSM14A (LSM14A mRNA processing body assembly factor)
- LTF (lactotransferrin)
- MAPKBP1 (mitogen-activated protein kinase binding protein 1)
- MBNL1 (muscleblind like splicing regulator 1)
- MYO1F (myosin IF)
- NOC2L (NOC2 like nucleolar associated transcriptional repressor)
- NQO2 (N-ribosyldihydronicotinamide:quinone dehydrogenase 2)
- NR3C1 (nuclear receptor subfamily 3 group C member 1)
- NRXN2 (neurexin 2)
- OSGIN1 (oxidative stress induced growth inhibitor 1)
- P2RY14 (purinergic receptor P2Y14)
- PCBD1 (pterin-4 alpha-carbinolamine dehydratase 1)
- PDE4DIP (phosphodiesterase 4D interacting protein)
- PIGH (phosphatidylinositol glycan anchor biosynthesis class H)
- PPP2R5B (protein phosphatase 2 regulatory subunit B'beta)
- PRDM14 (PR/SET domain 14)
- PRG4 (proteoglycan 4)
- PSMA7 (proteasome 20S subunit alpha 7)
- QKI (QKI, KH domain containing RNA binding)
- RER1 (retention in endoplasmic reticulum sorting receptor 1)
- RRP1B (ribosomal RNA processing 1B)
- SNHG20 (small nucleolar RNA host gene 20)
- SNX11 (sorting nexin 11)
- SOX11 (SRY-box transcription factor 11)
- SPATA6 (spermatogenesis associated 6)
- TBC1D16 (TBC1 domain family member 16)
- TGM1 (transglutaminase 1)
- TNFRSF11B (TNF receptor superfamily member 11b)
- TOR1AIP1 (torsin 1A interacting protein 1)

Down-regulated or lower (178):
ABCA12, ABCA6, ABCB1, ABCG4, ABHD6, ABI2, ACSL3, ACSL5, ADAMTS5, ADAMTS6, ADAMTS7, ADARB1, ADD3, ADGRE5, ADORA3, ADPRM, AGGF1, AKAP13, ALDH4A1, ANXA2P3, AOX1, AP1S1, APBA2, APOE, AQP4,
ARFGAP1, ARHGDIA, ARL4C, ART3, ASIC1, ASIC3, ATF6, ATP6V0C, ATP9A, BAD, C1GALT1, C1orf56, C2, C2CD2L, CACYBP, CADM4, CALM1, CBLL1, CCL5, CCT2, CD4, CDC25A, CDC42, CDC45, CDS1,
CENPC, CENPN, CEP43, CETN3, CFAP410, CHRNA6, CMA1, CNGB1, CNOT4, CNOT6, COG7, COL4A2, CORO1A, CRIPT, CROCC, CSNK2A2, CSTF1, CTNND1, CTRC, CYLD, CYP4F8, DCTN1, DDR1, DNAH17, DNAJB4,
DNASE1, DPYD, DSG2, E2F1, E2F4, E2F5, EAF2, EIF1, EML3, ERBB2, ETHE1, ETNK2, ETS2, EVPL, EWSR1, EXOC7, FADS2, FADS3, FBN1, FBN2, FBXO11, FEN1, FETUB, FGD1, FZD7,
FZD9, GLRA2, GNB5, GOLGB1, GOLPH3L, GPER1, GRB10, GRIA3, GTF2F2, GTF3C1, GUCY1B1, GYPA, GYS1, HECW1, HFE, HNF4A, IDUA, IGHM, IKBKB, IL17RC, INF2, ING1, INVS, JADE2, KAZALD1,
KCND2, KDM5A, KDR, KYAT3, MAPKAPK2, METRN, MYL9, NAV2, NAXD, NIBAN1, NOL3, NOP14-AS1, NREP, NRG1, ODR4, P4HA2, PGRMC1, PIK3R3, PLCB3, PRB1, PRKACA, PROS1, PSMD2, PSME1, RAI14,
RPL39L, SDHAF3, SEC61A2, SEL1L3, SENP6, SLC19A1, SLC25A46, SLC35F2, SNCA, SPTAN1, SRC, TADA3, TATDN2, TMEM259, WBP1L, YJU2, ZMYM2, ZNF783, ZNF79, ZNF821, ZNF83, ZNF862, ZNF91, ZNHIT2, ZNHIT6,
ZSCAN18, ZSCAN2, ZSCAN5A
